florfenicol
Homo sapiens, DSigDB

Evidence: expression signature from Connectivity Map microarrays

Up in PC3 cells (3):
ATM, NOTCH2, SCAMP1
